# AR knockdown 96h A549

Organism: Homo sapiens
Source: Enrichr library L1000 Kinase and GPCR Perturbations
Set type: genes differentially expressed after knockdown, knockout, mutation or overexpression of the named gene
Resource: https://clue.io/

Up-regulated or higher (300):
AAK1, ABL2, ACOXL, ADAMTS6, ADCY10, ADORA3, ADPRM, AFF2, AGO4, AIPL1, ANKLE2, ANKS1B, AP4E1, AP4S1, API5, ARFGEF2, ARHGEF2, ASB1, ASB6, ASB7, ASMTL-AS1, ATXN3, B3GALT5, BIN3-IT1, BIRC7,
BLZF1, BRAP, BRD1, BTC, BTN2A3P, BTRC, C10orf88, CACNA1C, CACNA1G, CACNG5, CASS4, CCDC121, CCDC144A, CCDC82, CCNT2, CD68, CDC14A, CDC73, CDK5R1, CDKL1, CEND1, CHRNA10, CHRNB3, CLCN1, CLDN14,
CMKLR1, CNTN5, CRYBA1, CRYBG2, CTAGE11P, CYP2U1, CYSLTR1, CYSLTR2, DGKE, DIAPH2-AS1, DNAJC28, DOCK5, DPY19L1P1, DRD3, DTNB, EDA, EDRF1, EIF2B4, ELK4, EML2, EPM2A, EPS15L1, EWSR1, EXTL3, FAM135A,
FAM13C, FAM204A, FASTKD2, FBXO22, FBXO38, FBXO4, FBXW10B, FCGR1A, FKRP, FLAD1, FLJ11710, FLJ13224, FMNL1, FN3K, FSTL4, GABRG3, GARNL3, GCM2, GFM1, GHSR, GLE1, GLRA3, GOLGA6A, GPATCH3, GPR107,
GPR157, GPR63, GPR85, GRIA4, GRM5, GRM7, GTF3C5, GUCY1A2, H2BC11, HABP4, HERC4, HEXA-AS1, HIF1AN, HIGD1B, HLA-DRB4, HLA-DRB6, HNRNPA3P1, HOXD12, HRH4, IFNW1, IGSF9B, IL10, INKA2, INVS, JAK3,
KCNC4, KCNJ10, KCNJ5, KCNMB3, KHDC4, KIAA0753, KIF5A, KPNA6, KRT19P2, KRT35, KRT8, LCOR, LIMK1, LINC01565, LINC02249, LOC100093698, LOC441601, LRRC3, MAGEB3, MAGEB4, MAGEC2, MAPK1IP1L, MATN4, MCF2, MCFD2,
MED25, MED31, MERTK, MIF, MKLN1, MLLT10, MOG, MTRF1L, MUC8, NCKAP1, NCLN, NDUFAF5, NDUFAF7, NFKB2, NFKBIB, NME1, NOX3, NPY2R, NSMAF, NUDT7, OAZ3, OGA, OPN1SW, OPRK1, OR11A1,
OR1E1, OR1F2P, OR2J3, OR7A17, OR7C1, OR7E24, OSGIN2, PAPPA2, PAX1, PAX8, PCDHGA11, PDCL, PDE6B, PDE6C, PDX1, PHF20L1, PIGL, PIK3C3, PLAA, PMCHL1, POLR1F, PPEF2, PPP4R2, PRO2964, PSG1,
PSG3, PSG7, PTPRJ, RAB2A, RAB40A, RAB9BP1, RABEP1, RAPGEF4, RASGRF1, RAVER2, RBM26, RIF1, RIMS2, RNF25, RPL7, RPS14, RPS6, RRH, RRN3P1, S100A5, SCAND2P, SDK2, SELPLG, SIGLEC8, SLC35F5,
SLC39A9, SLC4A1AP, SLC5A4, SLC5A7, SLC8A1, SMIM2, SOCS6, SPACA1, SPAM1, SPATA1, SPIDR, SQSTM1, SSTR1, STAG3L4, STEEP1, STRN, STRN3, SUGP1, SULT4A1, SUPT7L, SYT13, TAF1B, TAPT1, TAS2R16, TBC1D17,
TBC1D22B, TECTA, TEX12, TFAP4, TIAM1, TIMM8A, TMC7, TMEM144, TMLHE, TMOD2, TPT1, TPT1P8, TRAV8-3, TRGV5, TRMO, TXLNG, UBA6, UBE2W, UBTF, ULBP1, ULK4, VAMP2, VCPIP1, VEZT, VPS50,
XCR1, XPO4, YIPF4, ZBTB33, ZBTB6, ZCCHC4, ZKSCAN5, ZMYM5, ZMYM6, ZNF174, ZNF225, ZNF254, ZNF3, ZNF335, ZNF343, ZNF355P, ZNF471, ZNF493, ZNF507, ZNF613, ZNF614, ZNF638, ZNF639, ZNF749, ZNF79

Down-regulated or lower (300):
CDX4, TUB, ADGRL1, C22orf46P, ZNF467, H2AX, PARP1, TBC1D29P, APAF1, RCVRN, RAB3D, FOXL1, SH3GL1, CEBPB, FAM182B, SLC1A7, ACVR1B, CENPF, MTHFR, H4C13, ERN2, TCF20, CAT, MBD2, NNAT,
BPY2, WNT8B, RABEP2, MKRN7P, ADAM18, FBXO24, TLX3, MTNR1B, DAG1, CTDSPL, ARR3, CLOCK, COX16, GIPR, PCDHA5, MAGEC3, ADRA1B, DDO, SGF29, GPR135, C3orf36, ZNF821, SYDE1, SLC25A23, FARP2,
SARDH, ESRRB, CTRC, CCAR2, BRF1, PHLDB1, BAD, ST8SIA2, SGK2, UNC93A, CFAP410, CACNG4, WIPI2, SETD5, PTEN, SHBG, RCE1, FOXB1, CNGB1, SCRT1, LRRC14, HNF1A, RFC1, MOSPD3, ZNF197,
KAZALD1, NDUFB11, NKIRAS2, DPEP1, FBXL18, NPHP4, ARL3, FAM86C1P, OGG1, H3C7, SLC5A5, MUTYH, ALLC, PIGR, MEGF9, LOC100287483, PRODH2, TROAP, ATG10, GHRHR, RGS11, LZTS3, IPO9, RPL13P5, TGFBRAP1,
SEC14L3, CLDN9, GNAT1, MON1B, FOXA2, MIP, ZNF16, PCSK7, POU3F4, DNAAF8, PSKH1, LRRC20, MUSK, F2RL3, GJA8, RALGPS1, PHLPP2, CCL24, LILRB3, RRP15, NKX3-2, FGF6, WNT1, CA5A, CNGB3,
ANGPTL8, FANCC, HCRT, KAZN, CDC25C, EFCAB6, FRS3, PADI4, GPR31, SMAD9, CEACAM3, SNTB2, RASSF7, DHODH, ADGRE3, NR6A1, PLCH1, FSHB, TMEM120B, GOLGA2P5, USP2, SPEF1, RANBP10, MTMR8, CYCS,
ITPK1, CYP2A7P1, COL19A1, CAMKK2, TFDP3, HOXB8, SMAD6, SIX6, PSTPIP1, PIK3C2A, IL17RC, DUS2, TPSG1, VIPR2, TAF4, POFUT2, UCP3, GUCA1B, TUBA8, LFNG, TCP10L3, PHAF1, ABCC8, GDF15, INS,
PFKFB1, OR10C1, UGDH, NUBP2, PFKFB4, MIIP, MYC, IBA57, LOC100506571, PCDHA2, COX8A, JPT2, PLA2G2F, TSKS, C1orf35, REPIN1, NTHL1, ILK, TUBB6, HDAC6, RARA, MTSS2, SEC14L4, SOX14, PDGFB,
KIF25-AS1, CHAT, CELA2A, ZNF384, RHBDL1, MYH13, KCNB2, PRSS23, H4C6, TBCD, RPS12, CHRNA4, GPR39, CRYGC, CCDC86, KDM2A, ETV2, RGS9, PGP, SHANK2, SFI1, RGR, VSX1, VPS39, PTPN6,
ADAMTSL2, BRD3OS, INSL6, POLR2L, EPO, COTL1, E2F1, DNAI2, TLE2, LILRA1, HSD17B10, SAFB2, ARMC7, BMP3, BAIAP3, LPAR3, KCNE1, BBS1, TULP2, RAF1, CYP2B6, PPY2P, CDX2, CYP2F1, NIPSNAP1,
LRRC23, NUCKS1, GNA11, HTR3B, CD101, PGK2, CRHR2, RSPH14, TTTY2, BFSP1, RPS29, GJA1, CD300C, LPAL2, AIP, GRM1, SSX5, ICMT, ENTREP2, TEX13A, MGAT5, ZNF248, MLH3, CEP72, MADCAM1,
RPL15, LOC57399, CELA3B, MXD3, BIRC5, SPPL2B, ECH1, KLK15, ZNF23, GLRA1, ZNF41, RPS13, DCAF7, PGRMC1, ITGAE, PCGF2, CCDC28B, TPM1, ZC2HC1C, CELA3A, GPR50, ZNF771, SCNN1D, PMVK, BFSP2
